SYK_druginhibition_153_GSE34176
Homo sapiens, Enrichr library Kinase Perturbations from GEO

Study: GSE34176
Set type: genes differentially expressed after knockdown, knockout, mutation or overexpression of the named gene
Resource: http://www.ncbi.nlm.nih.gov/geo/

Up-regulated or higher (300):
ABCD3 ACACB ACSM5 ADAMTS2 ADH6 AFDN AFF3 AKAP9 ALB AMACR ANKRD36B ANKRD40 APOL1 AQP4 ARHGAP1 ARHGEF4 ARL4D ARMC7 ASPA ATP10B ATP4A ATXN3 B3GALNT1 BAD BBLN
BCAS4 BMP7 BMPR1B BRD8 BTBD1 BTF3 BTN3A3 BTRC CA10 CA12 CALML5 CAP2 CAPN5 CASR CAST CBX1 CC2D1A CCDC102B CCDC70 CDC42BPB CEACAM3 CFTR COL9A3 COMMD3 COQ8A
CRABP2 CSF2RA CSTB CUL4B DCTN3 DES DHTKD1 DIO1 DLGAP2 DPP3 DRC4 DROSHA DYNLRB1 EAPP EDF1 EDN1 EDNRB EFCAB11 EIF2AK1 EIF2D EIF3L EMP2 ENOX2 ENPEP EPB41L4A-AS2
EPS15 EVI5 EXD3 F2RL2 F7 FAM149B1 FBXW4 FCAR FKBP1A FLOT1 FRMD8 FUCA1 G6PC1 GABRA6 GAS1 GAST GH1 GML GNAT2 GNB5 GPD1 GPM6B GREM1 GRM2 GUSBP15
GZMA H4C6 HDAC6 HEMK1 HIGD2A HIVEP2 HNRNPUL1 HPD HPF1 HR HROB ID4 IFNA21 IFNAR1 IFT70A IL4 INTS8 IP6K2 IRF8 IVD JADE2 JRK KANSL1L KCNA1 KCTD7
KIAA0040 KIAA0408 KIAA0586 KIF22 KIR3DX1 KXD1 LAMC2 LINC00328 LOC220077 LRP2BP LRRC3 MANSC1 MAPK8 MAPK8IP1 MAPKAPK5-AS1 MAU2 MED12 MEIS2 MEN1 MINK1 MIR9-1HG MLXIP MON2 MS4A2 MSC
MSH3 MTRF1L MTX2 MYB MYH8 MYL10 MYO7B N4BP2L2 NCAPH NDE1 NDUFS2 NPEPPS NPLOC4 NR2F1 NRXN3 NSL1 NUP43 NXF2 NXN OAS3 ORC3 OS9 OTUB1 P2RY1 PDC
PDCD1LG2 PDPK1 PDYN PEBP1 PHF7 PIK3CD PKLR PLA2G6 PLAU PLAUR PLCB1 PLEK2 PMS2P1 PNPLA2 PNRC2 POLR2J2 POP5 PPP2R5D PRDM2 PROM1 PRPF31 PRR34 PRSS12 PSMB1 PSMB10
PSMB4 PSMB6 PSMD4 PTHLH PTMS RAC1 RBBP6 RBMXL2 RDX RGS6 RHOH RNF13 RPIA RPL10A RPL10P2 RPL11 RPL13 RPL13A RPL15 RPL17 RPL23A RPL27 RPL29 RPL3 RPL32
RPL3P7 RPL9 RPS15A RPS2 RPS20 RPS24 RPS3A RPS9 SFRP1 SIM1 SIN3B SKP1 SLC13A4 SLC16A2 SLC22A2 SLC25A3 SLC28A1 SLC9A2 SNAPC2 SNTG1 SOSTDC1 SP100 SPSB3 SRPK2 ST18
ST6GAL1 STOML1 STXBP6 SULT1E1 SULT2A1 SURF1 SYN1 SYT12 TAF6 TCF7 TF TGM3 THSD4 TIMELESS TIMP2 TLR3 TMCC2 TMEM131L TMEM183A TOM1 TPD52L1 TRADD TRIM3 TRMT112 TRPV6
TSR3 TTC22 TTTY2 TUBGCP2 UBE2A UBE2D4 UBOX5 UBXN1 UPK3B UQCRC1 USP11 VAMP4 VPS13D VPS35 VWA5A WAC WDR48 WDTC1 WNT11 YES1 YWHAB ZEB2 ZNF268 ZNF440 ZNF500

Down-regulated or lower (300):
ABCA12, ABLIM3, ACSBG1, ACSL4, ACTL7A, ACTR3, ADCY1, ADH7, ADK, ALDH1L1, ALDOA, ALG5, AMD1, ANKLE2, ARHGAP22, ARID1A, ARL4C, ARPC4, ARRB1, ARSL, ASPH, ATP2A2, ATP2B2, ATP2C2, ATP5IF1,
ATP5MC1, ATP5MC3, AURKC, B4GALT1, BAZ1A, BCL11A, BCL2, BCLAF1, BEST2, BPTF, BRPF1, C1RL, CACNG1, CALR, CAPZA1, CCL5, CCR2, CCR6, CCT2, CCT8L2, CD1C, CD48, CD53, CDC42, CDC6,
CDH1, CDK14, CDSN, CDV3, CFL1, CHMP1A, CHP2, CNOT1, COL1A1, COL5A3, COLQ, CORO1A, CPQ, CREM, CSTF1, CTBP1, CYCS, CYP26A1, CYRIB, DDIT4, DDX25, DENND4B, DHCR24, DIAPH1, DIAPH2,
DNAJC3, DNAJC9, DOCK3, DPT, DR1, DSC2, DTNB, DUSP5, EEF1G, EGFL8, EGR4, EHD2, ENTPD1, EPN3, ERH, FBXL18, FBXO4, FCER2, FCGRT, FKBP15, FLNA, FOXN2, FUBP3, GALNT3, GAS2L1,
GATM, GBA3, GDI2, GGA1, GIP, GLRX3, GLS, GM2A, GPI, GPR65, GRB2, GRHL2, GUCA1A, H2BC3, HAO1, HAPSTR1, HDAC1, HEG1, HIVEP3, HLA-DOA, HLA-DQA1, HLA-DRA, HMGN1, HNRNPR, HOMER3,
HSD17B12, HSP90AA1, HSP90B1, HSPA14, HSPA5, HTR2C, HTR7, IDI1, IFNGR1, IFT74, IGFBP3, IGFBP7, IL12RB1, IL13, IRAG2, IRF5, ITGA2, ITGB3, KCND3, KDELR2, KDM4B, KIAA1654, KPNB1, LAMP1, LCP1,
LMO2, LMO3, LPCAT1, LPXN, LRRK1, LSM12, LY86, LYPLA2P1, MACF1, MAGEA3, MANF, MAPK1IP1L, MAPK6, MAPRE1, MARCKSL1, MBD2, MCF2L2, MCM7, MEMO1, MERTK, MIF, MIOS, MLEC, MOB1A, MPO,
MRPL15, MRPL42, MTNAP1, MYH11, MYH7, MYO5C, NAG18, NDUFS1, NDUFS6, NIPA2, NKX2-2, NMT2, NR4A3, NSDHL, NSF, NTS, NUP160, NUP50, PAK1, PAQR4, PCDHB13, PCNA, PDIA6, PDLIM5, PDXDC1,
PFN1, PGK1, PIP5K1A, PKM, POLA2, PON3, PPIA, PRDX1, PRMT2IP, PSMA3, PSMA6, PSMB3, PSMD12, PSME4, PTEN, PTENP1, PTGES, PTMA, PTPN2, RAB14, RAB25, RAB33A, RAB7A, RAD23B, RALA,
RARA, RARG, RBFOX1, RCC1, REG3A, RER1, RPS2P45, RUFY1, RUNX1, SC5D, SCFD1, SEC14L3, SEMA3G, SEPTIN7, SERTAD3, SFXN1, SH2B2, SHQ1, SIPA1L1, SIX2, SLBP, SLC1A3, SLC2A4RG, SLC39A8, SLC7A7,
SMR3A, SNRPE, SNRPG, SOWAHC, SPCS2, SPIB, SPTBN2, SPTLC2, SRRM1, SSR4, SSTR3, SUCLG1, SVIL, SYPL1, SZRD1, TBC1D22A, TCTN3, TFRC, TH, TIMM10, TIMM17A, TIMM8A, TIMM8B, TMA7, TMC6,
TMED7, TMEM144, TMEM97, TNFSF9, TNNC1, TOB2, TP53I11, TRA2B, TRAF3IP3, TTF1, TYMS, UBA7, UBAP2L, UBE2V2, UBE3A, UCHL3, USP15, USP22, UTP18, XIAP, XYLT1, ZCCHC2, ZNF143, ZNF26, ZSCAN2
